# FLT4 knockdown 96h HCC515

Organism: Homo sapiens
Source: Enrichr library L1000 Kinase and GPCR Perturbations
Set type: genes differentially expressed after knockdown, knockout, mutation or overexpression of the named gene
Resource: https://clue.io/

Up-regulated or higher (300):
ABCD2 ABHD6 ABO ACAP2 ACOT8 ACSBG1 ACTR1A ADCY10 ADRA1A ADTRP AGBL3 AGXT AHCTF1 AKT3 ALLC ALX4 ANGEL2 ANGPTL3 ANKFY1 ANKRD1 ANP32CP AOPEP AP3B1 AP4E1 APCS
ARHGEF11 ATP1B4 ATP6AP2 ATP6V1C1 AUH B3GALNT1 BCO1 BTK C5AR2 CADPS CAMKV CASS4 CBX4 CBX8 CCAR2 CCDC198 CCN5 CD226 CD4 CDH12 CDH18 CDH22 CDKL5 CDKN2D CEP131
CEP162 CFAP43 CHMP3 CHRNA10 CHRNA6 COQ9 CORO1B CRACDL CSN2 CSPP1 CTDSPL CTF1 CYP4F8 CYSLTR2 DCAF13 DCAF8 DGCR6L DLGAP1 DNAI2 DNAJA2 DRD1 DTWD1 DUSP22 EDDM3A EDEM2
EEF1E1 EIF4EBP2 EIF5A2 ELK4 EXT2 F10 FABP2 FAM124B FAM13C FAM76A FARS2 FBXL14 FBXW10B FGF22 FGL1 FMR1 FUT6 GABRG2 GAD2 GBP2 GCDH GDNF GHSR GIMAP6 GMNN
GOLGA2 GPR6 GPR68 GPS2 GPX5 GRB7 GRIA1 GRM5 GTF2B H3-4 H3C11 H4C1 HBS1L HBZ HECW1 HLA-F HOXA2 HOXD12 HPS6 ID2B IFT54 IGH IGLV6-57 IL12RB1 IL12RB2
IL2 IL25 INHA INVS IRF4 ISG20L2 KATNB1 KATNIP KCNK13 KIAA0319 KIF25-AS1 KIR2DL1 KLHL12 KLK1 KLRC4 KMO KNL1 KRT35 KRTAP4-7 KTN1 LAMTOR5 LGALS9 LILRB5 LIPA LIPC
LNPEP LYZL6 MAGEB4 MAML3 MAPK4 MCCC2 ME2 MEAK7 MERTK METAP2 METTL4 MIA2 MICOS10P1 MIF MIR622 MRPL34 MT4 MTNAP1 MTUS1 MTX2 MYO1F MYO5A N4BP2L1 N4BP2L2-IT2 NADK
NCF1C NCKAP1 NDFIP1 NDUFA8 NDUFAF5 NELFE NFYB NOL3 NPHP4 NSG1 NTSR1 OLFML1 ONECUT1 OPN1SW PADI4 PARD6A PARP12 PCDHGB6 PDC PDCL PDE4D PHTF1 PHYHIP PLA2G12A PLEK
PLEKHF2 PNLIPRP1 PPFIA3 PRDX2 PROSER1 PROZ PTGER3 PTPRD PTPRS PYGO1 RAB40A RAD52 RAPGEF3 RASSF8 RBM26 RECK RFXAP RIT2 RITA1 RNF144A RNF38 RPL6 RPL7 RS1 RTCA
RXRB S1PR4 S1PR5 SAMD9 SBNO2 SCN11A SELENOF SEMA3G SEPTIN10 SERHL2 SH2B3 SH3BP5 SLC17A6 SLC35E3 SLC5A12 SLCO1B1 SMAD9 SMR3A SNAPC3 SNRPG SNX15 SNX4 SOS2 SOX1 SPACA1
SPATA31C2 SPC25 SSTR4 STK3 STXBP2 SUV39H2 SYTL2 TAS2R14 TBC1D31 TCF20 TCTA TDP2 TDRD3 THBS3 THRA TLR4 TMEM267 TNNI3K TNRC6B TNXB TOB2 TRAF4 TRAPPC9 TRIP13 TRPS1
TTC9 TTTY14 TUSC2 UNC93A USP1 USP53 VWA5A WARS1 WBP2 WDTC1 WNT1 WNT11 XAB2 XRCC4 YIPF4 YME1L1 ZBTB22 ZBTB35 ZDHHC17 ZNF205-AS1 ZNF268 ZNF41 ZNF764 ZNF813 ZNF84

Down-regulated or lower (300):
AAMDC, AARSD1, ABCA1, ABCB8, ABCG4, ACBD4, ACKR2, ADAM18, ADPGK, ADRB3, AFF3, AHI1, AKAP13, AKTIP, ALKBH1, ALOXE3, AMZ2, ANGEL1, APBA1, APH1B, ARMC6, ARMH3, ASNS, ATAD3A, ATF7,
ATP8A2, ATXN7, AURKC, AVPR1B, AXIN1, BBS4, BCL7B, BTBD2, C11ORF48, CABP1, CACNA1S, CACTIN, CALU, CASP2, CCDC57, CCK, CCNT2, CD6, CDC42EP2, CDH4, CDK13, CEACAM4, CELF1, CEND1, CENPN,
CEP97, CHRNE, CHRNG, CLDN5, CLEC4M, CLIP2, CNNM3, CROCCP3, CRYBB2, CSK, CSRP1, CST8, CSTPP1, CTNNBL1, CTSD, CXXC1, CYP2B6, CYP2W1, CYRIB, CYTH3, DCAKD, DCTN5, DDR1, DGCR5, DHX34,
DIS3, DISC1, DKFZP434A062, DNAJC10, DND1, DOC2A, DPH2, DUS2, DYNC2I1, EBI3, EDA2R, EEF1G, EEF2, EFHD2, EFR3B, EIF3F, ELOA, EMC1, EVX1, EWSR1, EXOC7, FAM106A, FAM120C, FAM174B, FAM182A,
FAM186A, FAM66D, FARSA, FBXO22, FNBP4, FOXF1, FPR1, FRS2, FTH1P5, FUZ, GDF11, GJB3, GJD2, GNAS, GOLGA6A, GORASP1, GPR161, GPR39, GTPBP1, GUSB, GZMK, H1-1, H2AC13, HDAC3, HMHB1,
HNF4A, HOXC13, HOXD9, IFT46, IL2RB, INPP5J, IRS4, ITGA10, ITGAE, KCNA2, KCNJ9, KIAA0319L, KIF25, KRT33B, LGALS13, LGI2, LIMK1, LOC100129648, LOC79999, LRCH1, LRRC37BP1, LSM5, LTB4R, LYPLA2P1, MAGEA10,
MAP3K19, MAPK8IP3, MARCHF3, MARK3, MED27, MEN1, MGAT5, MGST2, MKRN3, MLEC, MON1B, MRPL11, MRPL39, MTCH2, MTNR1B, MUL1, MXD1, MYL7, NADSYN1, NALF1, NCOR2, NECAP2, NKX3-1, NOL12, NSUN5P2,
NTN3, OFD1, OR1F1, OR1F2P, OR5I1, OR7C2, PCDHA5, PCSK6, PDE11A, PDE3B, PGK2, PHLDB1, PIDD1, PIGN, PIK3R4, PIP5K1C, PIWIL1, PIWIL2, PLSCR3, PLXNA2, POLDIP3, POM121L9P, POU2AF1, POU6F1, PPP2R5B,
PRORP, PSD4, PSMB10, PSMD1, PTCD2, PTDSS2, PTPN21, QTGAL, RCE1, RECQL5, RFC2, RFX2, RIT1, RMND5A, RMND5B, RNF121, ROM1, RPAP1, RPL13A, RPL39, RPS16, RPS23, RPS5, RRAGA, S100A3,
SAFB, SAP130, SCAND2P, SCIN, SCYL3, SDF4, SDHAF1, SEC31B, SERPINB8, SF1, SFRP5, SH3GL1, SIPA1L3, SLC1A2, SLC2A1, SLC35C1, SLC39A9, SLC6A7, SMG5, SNRNP200, SNRNP70, SPATS2L, SPECC1L, SPRR3, SRRT,
SSX3, ST14, STX12, SUPT6H, TBL3, TBX4, TCHH, TEX28, TFDP3, TFEB, TGFBRAP1, THOP1, TMEM151B, TMEM80, TNNT2, TOMM40, TONSL, TRIM15, TRIM25, TRPC4AP, TSPOAP1, TSPY1, TTC3, TTLL5, TUBA3C,
TUBG2, TUBGCP2, TXNL4A, U2AF2, ULBP1, ULBP2, UMPS, UPF1, USP47, USP49, UTP6, VAMP3, VPS13C, VPS13D, VPS45, VWA7, WBP11, XPO1, ZNF227, ZNF236, ZNF408, ZNF419, ZNF747, ZNF76, ZSCAN12
